Organism: Homo sapiens
Source: Enrichr library LINCS L1000 Chem Pert
Set type: genes differentially expressed after treatment with a drug or compound
Resource: https://clue.io/

Up-regulated or higher (226):
AASS, ABCA4, ABCA5, ABCA6, ACSF2, ACTG1, ACVR1, ACVRL1, ADAT1, ADD3, ADH5, ADM, AIRIM, AK2, AKR1B1, AKR1C2, AKT3, ANKMY1, ANKRA2, ANKRD12, ANP32A, AP2S1, APC2, APEH, APIP,
APMAP, APOE, ARHGAP22, ARHGAP28, ARHGAP35, ARHGEF15, ARHGEF3, ARPC2, ART1, ASCL2, ASCL3, ASGR2, ASMTL, ASRGL1, ATG9A, ATP11A, ATP11B, BIRC2, BNC2, BTG3, C19orf53, C1QA, C1QB, C5, CALM1,
CAPN10, CAPN6, CAPN7, CAPZA2, CARD8, CASC3, CASP10, CAT, CAV2, CBLL1, CCDC106, CCDC144A, CCL18, CCL25, CCR9, CD300A, CD81, CDC14A, CDC14B, CDC40, CDC42EP1, CDH3, CDHR1, CDKN2A, CEBPD,
CENPS, CEP76, CFH, CHIT1, CHMP1B, CHRNA9, CHRNG, CLDN7, CLEC4A, CLN3, CNPPD1, CNPY2, COCH, COL1A1, COL8A2, COX7C, CPA2, CPD, CRADD, CRAT, CRBN, CREB1, CREM, CRTC3, CRY2,
CT62, CYBB, CYLD, DCAF10, DCAF11, DCK, DDIT4, DNAH9, DNAI2, DNMT3L, DRD2, DUSP22, DYNC2LI1, DYNLT1, DYRK2, EDEM3, EHD3, EP300, EPCAM, EPHA3, EPN2, EPS8, EPS8L1, ERAL1, ERBB3,
ERLIN1, ESR1, F7, FAIM, FAM149B1, FAM53C, FBXL12, FBXL6, FERMT2, FLJ42627, FOXRED2, FRMPD1, FSCN1, GADD45B, GCLC, GHR, GNA11, GNAI2, GPER1, GPR22, GTF2H3, GTSE1, GYPA, HEBP1, HEMK1,
HERC5, HLF, HLTF, HNF4G, HOMER2, HSD17B11, IFT122, IKBKB, INTS3, ITGB3, IVNS1ABP, JPT2, JUN, KCNJ12, KCNJ5, KIF2C, KNG1, LIMCH1, LMO4, MAIP1, MPC2, MPIG6B, MRPL12, MVB12B, NFATC3,
NKAPD1, NOP14-AS1, NOTCH1, NPBWR2, NR1I2, NR2F6, OR2B2, PAX4, PKP3, PLCE1, PLS1, PMM2, PMP22, PMPCA, PNLIPRP2, POP4, POU3F2, PPARG, PTMA, RAP1GAP, RARB, RBMX, REEP5, RNASEH2A, RNASET2,
RPS6KA1, RTCB, SDHAF3, SH3BP5, SIGLEC8, SIRT3, SLC27A3, SLC2A6, SLC30A10, SLC38A6, SMC1A, SNCA, SORBS3, SPICE1, STIMATE, STUM, STX1A, TANK, TCERG1, TCP11L1, TLCD3A, TRIM13, UBE2C, UNC93B1, VAV3,
VWA7

Down-regulated or lower (89):
- IL1R1 (interleukin 1 receptor type 1)
- MSH6 (mutS homolog 6)
- B3GAT3 (beta-1,3-glucuronyltransferase 3)
- GFI1B (growth factor independent 1B transcriptional repressor)
- ZNF84 (zinc finger protein 84)
- ABHD2 (abhydrolase domain containing 2, acylglycerol lipase)
- DDR2 (discoidin domain receptor tyrosine kinase 2)
- DTNA (dystrobrevin alpha)
- CDC27 (cell division cycle 27)
- ARFIP1 (ARF interacting protein 1)
- NRAS (NRAS proto-oncogene, GTPase)
- MTCL1 (microtubule crosslinking factor 1)
- PAICS (phosphoribosylaminoimidazole carboxylase and phosphoribosylaminoimidazolesuccinocarboxamide synthase)
- GP2 (glycoprotein 2)
- QTMAN (queuosine-tRNA mannosyltransferase)
- ZNHIT1 (zinc finger HIT-type containing 1)
- POLR1HASP (POLR1H antisense, pseudogene)
- LPGAT1 (lysophosphatidylglycerol acyltransferase 1)
- NCK2 (NCK adaptor protein 2)
- CABIN1 (calcineurin binding protein 1)
- MRPL19 (mitochondrial ribosomal protein L19)
- FGF2 (fibroblast growth factor 2)
- KLHL26 (kelch like family member 26)
- POLG2 (DNA polymerase gamma 2, accessory subunit)
- ANXA11 (annexin A11)
- CDK10 (cyclin dependent kinase 10)
- ZP2 (zona pellucida glycoprotein 2)
- CACNA1G (calcium voltage-gated channel subunit alpha1 G)
- CBS (cystathionine beta-synthase)
- CALM3 (calmodulin 3)
- DRAM1 (DNA damage regulated autophagy modulator 1)
- YRDC (yrdC N6-threonylcarbamoyltransferase domain containing)
- ZNRF4 (zinc and ring finger 4)
- PLCB3 (phospholipase C beta 3)
- GPRC5B (G protein-coupled receptor class C group 5 member B)
- GABRQ (gamma-aminobutyric acid type A receptor subunit theta)
- FAM13A (family with sequence similarity 13 member A)
- NPAS2 (neuronal PAS domain protein 2)
- FOLR3 (folate receptor gamma)
- NUP133 (nucleoporin 133)
- CEP57 (centrosomal protein 57)
- ANKRD36BP2 (ankyrin repeat domain 36B pseudogene 2)
- B4GALT7 (beta-1,4-galactosyltransferase 7)
- DHRS2 (dehydrogenase/reductase 2)
- DR1 (down-regulator of transcription 1)
- CCL22 (C-C motif chemokine ligand 22)
- AURKA (aurora kinase A)
- DAXX (death domain associated protein)
- FAM120A (family with sequence similarity 120 member A)
- AJAP1 (adherens junctions associated protein 1)
- GNAL (G protein subunit alpha L)
- ATP5PF (ATP synthase peripheral stalk subunit F6)
- HFE (homeostatic iron regulator)
- ENPP4 (ectonucleotide pyrophosphatase/phosphodiesterase 4)
- CSGALNACT2 (chondroitin sulfate N-acetylgalactosaminyltransferase 2)
- ECEL1 (endothelin converting enzyme like 1)
- GABRE (gamma-aminobutyric acid type A receptor subunit epsilon)
- LHX1 (LIM homeobox 1)
- TXNL4B (thioredoxin like 4B)
- COBLL1 (cordon-bleu WH2 repeat protein like 1)
- GNAO1 (G protein subunit alpha o1)
- WNT6 (Wnt family member 6)
- BCAR3 (BCAR3 adaptor protein, NSP family member)
- ZKSCAN4 (zinc finger with KRAB and SCAN domains 4)
- TRIB1 (tribbles pseudokinase 1)
- DNAJB5 (DnaJ heat shock protein family (Hsp40) member B5)
- ACOT7 (acyl-CoA thioesterase 7)
- DICER1 (dicer 1, ribonuclease III)
- TNIP1 (TNFAIP3 interacting protein 1)
- FPGT (fucose-1-phosphate guanylyltransferase)
- BMP10 (bone morphogenetic protein 10)
- NRG1 (neuregulin 1)
- TMEM242 (transmembrane protein 242)
- MTMR7 (myotubularin related protein 7)
- RC3H2 (ring finger and CCCH-type domains 2)
- CAPN1 (calpain 1)
- ARSJ (arylsulfatase family member J)
- EEF1G (eukaryotic translation elongation factor 1 gamma)
- NABP2 (nucleic acid binding protein 2)
- ZNF839 (zinc finger protein 839)
- ANXA2P3 (annexin A2 pseudogene 3)
- CDC14A (cell division cycle 14A)
- ZNF93 (zinc finger protein 93)
- ZRSR2 (zinc finger CCCH-type, RNA binding motif and serine/arginine rich 2)
- CACNA1I (calcium voltage-gated channel subunit alpha1 I)
- DPP6 (dipeptidyl peptidase like 6)
- ZPBP (zona pellucida binding protein)
- ATP2A3 (ATPase sarcoplasmic/endoplasmic reticulum Ca2+ transporting 3)
- UBE2L6 (ubiquitin conjugating enzyme E2 L6)

Gene set: CPC006 HT29 24H-pac 1-10.0
